Gene list: PF-184
Species: Homo sapiens
Database: Harmonizome dataset LINCS L1000 CMAP Chemical Perturbation Consensus Signatures
Set type: small molecule perturbation
Association: gene-small molecule associations by differential expression of gene following small molecule perturbation
Measurement: gene expression by L1000 assay

Increased expression (2):
SNAP25, MAMLD1

Decreased expression (4):
- PLK1 (polo like kinase 1)
- KIF20A (kinesin family member 20A)
- CENPF (centromere protein F)
- ARHGAP11A (Rho GTPase activating protein 11A)
